Gene set: molindone-7337
Species: Homo sapiens
Database: Harmonizome dataset CMAP Signatures of Differentially Expressed Genes for Small Molecules
Set type: small molecule perturbation
Association: gene-small molecule associations by differential expression of gene following small molecule perturbation
Measurement: gene expression by microarray

Increased expression (98):
PTGS1, MAK, IL6ST, FAM120C, DESI2, ANGPT1, MAP1A, ATP9A, COL1A1, RPS2, RPS4Y1, RGS12, DNAJA4, AQP7, TBC1D2, FAM131A, HOXB6, MTA1, ARHGDIG, RLN1, VAC14, BLTP1, FZD7, CD79A, PRF1,
CDC25A, CNOT4, RSU1, OASL, PAPPA2, TMEM63A, SIRPA, KIAA0040, PITPNM1, AP1S2, SNCA, APBB2, SLC7A8, SLC24A1, ZSCAN32, DSCAM, LRP12, TPSG1, LOC257152, MTAP, ECPAS, GAMT, EPHA1, ELK3, MAP2K7,
SMTN, PTHLH, GOLGA2, SSPN, SFI1, PLXNA3, FRK, LDLRAD4, PLCB1, ZNF500, TRMT9B, TLE1, CEACAM1, BRF1, LINC03124, FAM169A, NAB2, KIF25, EXO5, TREX1, IFT38, IL22, KRT19P2, CYP27A1, SNPH,
PHLDA1, GLP1R, MYOZ1, PXN, MAPRE3, PAX5, VDAC3, TNK1, TRA, DUSP26, RAB3IL1, DNAJC4, PPFIBP2, FOSL2, SLC52A1, RBM26, VAV2, MST1, PSAT1, CLCN7, LYL1, CD82, USP20

Decreased expression (97):
ACTR8, ALOX12P2, ANKZF1, AOX1, APH1B, BLOC1S1, BTF3P12, CA11, CAPG, CASD1, CBX7, CCDC85C, CDK5RAP2, CHMP7, CHST11, CIRSR, CLASP1, CNPY3, CPAP, CYP26A1, DCAF13, DDX54, DHRS3, DNALI1, DVL1,
EXD3, FAAP24, FBXL6, FCHSD2, FKBP10, FLJ11710, GIT1, GSTCD, H2AC14, H2BC4, H4C6, HMOX1, IGSF1, JUNB, KCNF1, KDM5C, KLHL25, KMT5A, LAMB3, LCP1, LHFPL2, LHPP, LRCH3, LRRC61, MATK,
MCOLN3, METTL16, MOSPD3, NFE2L3, NHLRC2, NT5DC3, NUP62CL, OSGEP, PCSK7, PIK3R2, PLD2, PLEKHB1, PRR14L, PUS1, R3HCC1L, RAMP1, RBL1, RFNG, RNF31, RPUSD2, SLC27A5, SOWAHC, SPAG4, SPINK4, SSBP3,
SULT2B1, TAGLN, THOC6, TINF2, TNS2, TPCN1, TRIP10, TSPAN1, TUBA3D, TUT1, UBIAD1, UBQLN4, USP36, VGF, WDR62, WDR76, YEATS2, ZCWPW1, ZNF250, ZNF432, ZNF675, ZNF8
